Organism: Homo sapiens
Source: Harmonizome dataset LINCS L1000 CMAP Signatures of Differentially Expressed Genes for Small Molecules
Set type: small molecule perturbation
Association: gene-small molecule associations by differential expression of gene following small molecule perturbation
Measurement: gene expression by L1000 assay

Increased expression (72):
1060P11.3, ACKR3, ALDH5A1, ATF3, AZGP1, BAG3, BTG1, BTG2, CA12, CA2, CADM1, CAPG, CD24, CHI3L1, CLDN3, CLIC3, COL10A1, CPE, CXCR4, DDIT4, DEPTOR, EFHD1, EGR1, ERBB4, FABP4,
FADS3, FOS, FOSB, FTH1, G0S2, GPNMB, HERPUD1, HMGCS2, HMOX1, ID4, IGFBP5, IGL, INHBA, IQGAP1, IRAG2, ISG15, KLF6, LPL, MME, MMP9, MPO, MS4A12, MT1E, MT1F, MT1G,
MT1HL1, MXI1, MZB1, NOX4, NR4A1, NR4A2, ORC1, ORM1, PCK1, POSTN, RHOB, SLC5A3, SOX4, SULF1, TF, TMSB15A, TNNC1, TPD52L1, TTC39A, VAMP8, VTCN1, XIST

Decreased expression (83):
- DEGS1 (delta 4-desaturase, sphingolipid 1)
- MYCBP (MYC binding protein)
- TRIM2 (tripartite motif containing 2)
- FSTL1 (follistatin like 1)
- ACTN1 (actinin alpha 1)
- SRPX (sushi repeat containing protein X-linked)
- RPA1 (replication protein A1)
- ARL6IP5 (ARF like GTPase 6 interacting protein 5)
- RPS11 (ribosomal protein S11)
- PGK1 (phosphoglycerate kinase 1)
- KRT6B (keratin 6B)
- MMP7 (matrix metallopeptidase 7)
- PRPS2 (phosphoribosyl pyrophosphate synthetase 2)
- PI3 (peptidase inhibitor 3)
- MET (MET proto-oncogene, receptor tyrosine kinase)
- DKK1 (dickkopf Wnt signaling pathway inhibitor 1)
- POLR2L (RNA polymerase II, I and III subunit L)
- PPIC (peptidylprolyl isomerase C)
- EMP3 (epithelial membrane protein 3 (MAM blood group))
- DDX3Y (DEAD-box helicase 3 Y-linked)
- TMX1 (thioredoxin related transmembrane protein 1)
- CTR9 (CTR9 component of Paf1/RNA polymerase II complex)
- VKORC1 (vitamin K epoxide reductase complex subunit 1)
- SNX6 (sorting nexin 6)
- TUBB (tubulin beta class I)
- RNF167 (ring finger protein 167)
- PAPOLA (poly(A) polymerase alpha)
- RAE1 (ribonucleic acid export 1)
- PLAT (plasminogen activator, tissue type)
- VCP (valosin containing protein)
- CXCL1 (C-X-C motif chemokine ligand 1)
- S100A9 (S100 calcium binding protein A9)
- STX1A (syntaxin 1A)
- UAP1 (UDP-N-acetylglucosamine pyrophosphorylase 1)
- AP1S2 (adaptor related protein complex 1 subunit sigma 2)
- CDC25B (cell division cycle 25B)
- GSTP1 (glutathione S-transferase pi 1)
- TRAPPC3 (trafficking protein particle complex subunit 3)
- DAPK1 (death associated protein kinase 1)
- PTP4A2 (protein tyrosine phosphatase 4A2)
- RNH1 (ribonuclease/angiogenin inhibitor 1)
- BMI1 (BMI1 proto-oncogene, polycomb ring finger)
- ETV5 (ETS variant transcription factor 5)
- HSD17B11 (hydroxysteroid 17-beta dehydrogenase 11)
- TCN1 (transcobalamin 1)
- PLS3 (plastin 3)
- PSMB8 (proteasome 20S subunit beta 8)
- PCNA (proliferating cell nuclear antigen)
- CTTN (cortactin)
- TMEM230 (transmembrane protein 230)
- NRN1 (neuritin 1)
- CENPA (centromere protein A)
- CCND1 (cyclin D1)
- CCNA2 (cyclin A2)
- UBE3C (ubiquitin protein ligase E3C)
- BZW1 (basic leucine zipper and W2 domains 1)
- EFHD2 (EF-hand domain family member D2)
- TNFAIP2 (TNF alpha induced protein 2)
- DCK (deoxycytidine kinase)
- LYPLA1 (lysophospholipase 1)
- SACS (sacsin molecular chaperone)
- STOM (stomatin)
- RPS4Y1 (ribosomal protein S4 Y-linked 1)
- PRDX4 (peroxiredoxin 4)
- SCML1 (Scm polycomb group protein like 1)
- SAR1A (secretion associated Ras related GTPase 1A)
- PRKCB (protein kinase C beta)
- TGFBR2 (transforming growth factor beta receptor 2)
- FAM162A (family with sequence similarity 162 member A)
- PLAGL1 (PLAG1 like zinc finger 1)
- SPCS1 (signal peptidase complex subunit 1)
- LBR (lamin B receptor)
- TM4SF1 (transmembrane 4 L six family member 1)
- KAZN (kazrin, periplakin interacting protein)
- ATP1A1 (ATPase Na+/K+ transporting subunit alpha 1)
- RCN1 (reticulocalbin 1)
- TMX4 (thioredoxin related transmembrane protein 4)
- CNIH1 (cornichon family member 1)
- PSMB9 (proteasome 20S subunit beta 9)
- KDELR2 (KDEL endoplasmic reticulum protein retention receptor 2)
- TSPAN4 (tetraspanin 4)
- SEPTIN10 (septin 10)
- TRAM1 (translocation associated membrane protein 1)

Set: BRD-K43620258_3,5-dichloro-2-hydroxy-N-(2-methoxy-5-phenylphenyl)benzenesulfonamide_TYKNU_6.0_h_80.0_um
